# 4,4-Dichlorobenzil

Organism: Homo sapiens
Source: Enrichr library Proteomics Drug Atlas 2023
Set type: proteins whose abundance changes after treatment with a compound
Resource: https://www.nature.com/articles/s41587-022-01539-0

Up-regulated or higher (143):
- ABCC10 (ATP binding cassette subfamily C member 10)
- ABCC5 (ATP binding cassette subfamily C member 5)
- ABCF1 (ATP binding cassette subfamily F member 1)
- ABRAXAS1 (abraxas 1, BRCA1 A complex subunit)
- ADGRA3 (adhesion G protein-coupled receptor A3)
- ANKS6 (ankyrin repeat and sterile alpha motif domain containing 6)
- APBB1 (amyloid beta precursor protein binding family B member 1)
- APOB (apolipoprotein B)
- ARHGEF17 (Rho guanine nucleotide exchange factor 17)
- ATG2A (autophagy related 2A)
- ATG4A (autophagy related 4A cysteine peptidase)
- ATXN7L1 (ataxin 7 like 1)
- B2M (beta-2-microglobulin)
- BACH2 (BACH transcriptional regulator 2)
- BAG4 (BAG cochaperone 4)
- BANF1 (barrier to autointegration nuclear assembly factor 1)
- BIRC5 (baculoviral IAP repeat containing 5)
- BLOC1S2 (biogenesis of lysosomal organelles complex 1 subunit 2)
- BMP4 (bone morphogenetic protein 4)
- BMP8A (bone morphogenetic protein 8a)
- BOLA3 (bolA family member 3)
- BORCS5 (BLOC-1 related complex subunit 5)
- BORCS6 (BLOC-1 related complex subunit 6)
- BPTF (bromodomain PHD finger transcription factor)
- BRWD3 (bromodomain and WD repeat domain containing 3)
- C4BPA (complement component 4 binding protein alpha)
- CACNA2D2 (calcium voltage-gated channel auxiliary subunit alpha2delta 2)
- CBX7 (chromobox 7)
- CCDC28A (coiled-coil domain containing 28A)
- CCDC57 (coiled-coil domain containing 57)
- CCDC85C (coiled-coil domain containing 85C)
- CDC26 (cell division cycle 26)
- CDCA3 (cell division cycle associated 3)
- CDK2AP1 (cyclin dependent kinase 2 associated protein 1)
- CEP120 (centrosomal protein 120)
- CEP70 (centrosomal protein 70)
- CKS2 (CDC28 protein kinase regulatory subunit 2)
- CLASP1 (cytoplasmic linker associated protein 1)
- COPRS (coordinator of PRMT5 and differentiation stimulator)
- CRIP1 (cysteine rich protein 1)
- CROCC2 (ciliary rootlet coiled-coil, rootletin family member 2)
- CRY2 (cryptochrome circadian regulator 2)
- DDA1 (DET1 and DDB1 associated 1)
- DMAC2L (distal membrane arm assembly component 2 like)
- DMTF1 (cyclin D binding myb like transcription factor 1)
- DUOX1 (dual oxidase 1)
- EPDR1 (ependymin related 1)
- FAM193B (family with sequence similarity 193 member B)
- FBRSL1 (fibrosin like 1)
- FBXL16 (F-box and leucine rich repeat protein 16)
- FDFT1 (farnesyl-diphosphate farnesyltransferase 1)
- FGB (fibrinogen beta chain)
- FUBP1 (far upstream element binding protein 1)
- GAS6 (growth arrest specific 6)
- GGT7 (gamma-glutamyltransferase 7)
- GIGYF1 (GRB10 interacting GYF protein 1)
- GMCL1 (germ cell-less 1, spermatogenesis associated)
- GREB1 (growth regulating estrogen receptor binding 1)
- HSPBAP1 (HSPB1 associated protein 1)
- IFFO2 (intermediate filament family orphan 2)
- IFT70B (intraflagellar transport 70B)
- IGBP1 (immunoglobulin binding protein 1)
- IGFBP2 (insulin like growth factor binding protein 2)
- IL6ST (interleukin 6 cytokine family signal transducer)
- IQCJ-SCHIP1 (IQCJ-SCHIP1 readthrough)
- KCTD12 (potassium channel tetramerization domain containing 12)
- LIPE (lipase E, hormone sensitive type)
- LRRC8B (leucine rich repeat containing 8 VRAC subunit B)
- M1AP (meiosis 1 associated protein)
- MBP (myelin basic protein)
- MCF2L (MCF.2 cell line derived transforming sequence like)
- MCFD2 (multiple coagulation factor deficiency 2, ER cargo receptor complex subunit)
- MED29 (mediator complex subunit 29)
- MICB (MHC class I polypeptide-related sequence B)
- MKX (mohawk homeobox)
- MRPL52 (mitochondrial ribosomal protein L52)
- MYL3 (myosin light chain 3)
- NDEL1 (nudE neurodevelopment protein 1 like 1)
- NDUFS8 (NADH:ubiquinone oxidoreductase core subunit S8)
- NEBL (nebulette)
- NECTIN1 (nectin cell adhesion molecule 1)
- NFIX (nuclear factor I X)
- NNT (nicotinamide nucleotide transhydrogenase)
- NUDT7 (nudix hydrolase 7)
- OSTF1 (osteoclast stimulating factor 1)
- OTUD5 (OTU deubiquitinase 5)
- PARP8 (poly(ADP-ribose) polymerase family member 8)
- PCSK9 (proprotein convertase subtilisin/kexin type 9)
- PEX7 (peroxisomal biogenesis factor 7)
- PHLDB3 (pleckstrin homology like domain family B member 3)
- PKNOX1 (PBX/knotted 1 homeobox 1)
- POMP (proteasome maturation protein)
- PPP1R11 (protein phosphatase 1 regulatory inhibitor subunit 11)
- PPP1R2B (PPP1R2 family member B)
- PRKCH (protein kinase C eta)
- PRR3 (proline rich 3)
- PXMP2 (peroxisomal membrane protein 2)
- RABAC1 (Rab acceptor 1)
- RAMAC (RNA guanine-7 methyltransferase activating subunit)
- RARG (retinoic acid receptor gamma)
- RASSF5 (Ras association domain family member 5)
- RASSF8 (Ras association domain family member 8)
- RBKS (ribokinase)
- RBMXL2 (RBMX like 2)
- RGN (regucalcin)
- RGS3 (regulator of G protein signaling 3)
- RMI2 (RecQ mediated genome instability 2)
- RNF19A (ring finger protein 19A, RBR E3 ubiquitin protein ligase)
- S100A10 (S100 calcium binding protein A10)
- SESN1 (sestrin 1)
- SET (SET nuclear proto-oncogene)
- SF3B5 (splicing factor 3b subunit 5)
- SLC29A2 (solute carrier family 29 member 2)
- SLC6A8 (solute carrier family 6 member 8)
- SLC7A6OS (solute carrier family 7 member 6 opposite strand)
- SNX24 (sorting nexin 24)
- SRI (sorcin)
- SS18 (SS18 subunit of BAF chromatin remodeling complex)
- STK33 (serine/threonine kinase 33)
- TFAP2A (transcription factor AP-2 alpha)
- TIMM9 (translocase of inner mitochondrial membrane 9)
- TLL2 (tolloid like 2)
- TMEM184A (transmembrane protein 184A)
- TPM3 (tropomyosin 3)
- TTC9 (tetratricopeptide repeat domain 9)
- UBE2B (ubiquitin conjugating enzyme E2 B)
- UBE2C (ubiquitin conjugating enzyme E2 C)
- UQCRH (ubiquinol-cytochrome c reductase hinge protein)
- USP19 (ubiquitin specific peptidase 19)
- USP45 (ubiquitin specific peptidase 45)
- VPS37C (VPS37C subunit of ESCRT-I)
- VSIR (V-set immunoregulatory receptor)
- VWA5A (von Willebrand factor A domain containing 5A)
- YAP1 (Yes1 associated transcriptional regulator)
- ZFP37 (ZFP37 zinc finger protein)
- ZFP64 (ZFP64 zinc finger protein)
- ZGRF1 (zinc finger GRF-type containing 1)
- ZNF160 (zinc finger protein 160)
- ZNF483 (zinc finger protein 483)
- ZNF580 (zinc finger protein 580)
- ZNF655 (zinc finger protein 655)
- ZNF700 (zinc finger protein 700)
- ZNF740 (zinc finger protein 740)

Down-regulated or lower (147):
NAIF1, KLHL22, LMBRD1, TCIRG1, FAM120C, ANK2, MAP3K5, MLLT3, DECR2, ZNF490, CFD, POLR2K, NOVA2, TECPR1, TFDP2, ANKRD22, ATP9A, PGGHG, STX16, RIN3, LRP10, PTP4A2, AP1S2, TMEM248, GALT,
ACTR3B, SNAPIN, PALM, RPS4Y1, SETD9, FAAH, RAB5IF, NDRG2, R3HDM4, DEDD, HBB, SPTA1, MAST4, GFOD1, RGL3, IGFBP5, KLHL2, RFX7, MSLN, NFE2L3, C2CD3, PDE9A, MFAP3, CDKN1A, NFKBIL1,
RTL6, ZNF362, RASGRP2, DENND3, CST6, SEPTIN7, CRLF1, DHDDS, MID2, BBS10, GK, RBPJL, SYNE1, CEP76, RABIF, STYK1, SPNS1, GLDC, MED7, PTK6, HBA1, RAB40C, ZNF185, SAP30L, ZNF354B,
ARHGEF26, CD82, ZNF410, TMEM184C, GREB1L, PCGF5, NOLC1, SMPD1, APOBEC3D, TOPORS, NADSYN1, LRFN4, FBXW2, TMEM128, PRDM16, GAS2L1, SLC39A8, ABCB4, USP18, KDM8, TMSB10, USP43, NAT9, RFNG, RMDN2,
TMEM179B, MARK2, PRG4, PARL, RHOQ, XRCC2, PLXNA3, CEP44, ABHD3, FAM241B, SLX4, ZNF101, ANO8, DNAH5, TRO, LRP6, TEPSIN, PAQR7, CFAP410, OTC, TULP3, TRNP1, EIF2AK3, TREX1, TRIM8,
PLCB4, MAP3K1, ZNF552, FITM2, CMPK2, MCOLN1, KMT2B, ALS2CL, SERPING1, COL6A2, DUSP14, BOK, GPRC5B, DAD1, WIPI1, TMUB2, GCH1, ABCC9, HMGN4, CDR2L, TMCO6, REV3L
